Experiment: KLF5 KO MOUSE GSE58719 CREEDSID GENE 2318 DOWN
Species: Mus musculus (genes given as human orthologs)
Database: ChEA3 benchmark signatures
Content: genes that go down after a single transcription factor is knocked out, knocked down or overexpressed (GEO study)

Genes (285):
WFDC2, REG3G, LGI1, GMDS, PSAPL1, HIF3A, SYMPK, FAM3B, COL25A1, KRT7, IGFBP2, CLCN2, EFEMP1, HOMER2, PCP4L1, ASPA, SORBS1, GALNT4, KCNE4, TNIP3, REEP6, ALDH3B2, SYT16, ACACB, FUT8,
GSDMC, MUC13, SEMA3C, RET, TTC22, FBXO44, RAPGEFL1, PEG3, CRYBG2, HSH2D, ST6GALNAC1, MSLN, CADPS, RAB27A, CNKSR2, SULT1E1, PLLP, SYT8, CHIC1, GP2, CKMT1A, CMBL, CPXM2, IGSF9B, FBP2,
ATP2A3, RIT2, SCG3, TACSTD2, MUC5B, SNAP25, SV2C, PGLYRP1, SH2D4A, STYK1, SYT1, RAB6B, L1CAM, GSTA4, LEPR, EFHD1, SH3GL2, PPP1R9A, TOX3, SNHG11, SOX2, CHGA, MUC1, LRRC26, KRT23,
CREB3L4, RNF150, ELFN1, CNN1, GPA33, NPR3, MUC19, RDH16, SPOCK2, MAL, CRNDE, SLC24A3, PPP1R1B, REG4, RIPPLY3, PROM1, SLC12A8, S100A6, ARHGAP40, STRIP2, HTR3A, BEST2, CCNJL, HHIP, PLCXD3,
CD200R1L, TSPAN2, GNAO1, NT5DC3, KCNE3, MUC2, TFF3, TESC, TC2N, FABP7, SP110, EPHA4, MECOM, ABCG5, VAT1L, ARL14, MIR31, GSTA3, ACTG2, GPR83, ANK2, SH3RF2, SCNN1A, AGT, CDH19,
ST6GALNAC2, B3GALT2, SOWAHA, UPK1B, SACK1E, TPPP3, PPARGC1B, NEFL, TST, TRIM31, LGALS12, INMT, FUT9, KCNH2, KLK1, DGKB, CHAD, DHRS9, PCP4, WNT4, B3GNT3, TMPRSS2, LY6D, RBFOX3, OMP,
RAB3C, SLC35G2, CAMK1D, CERS3, GABRP, TBX1, SUSD4, NECAB1, MGAT3, MST1R, MYOCD, ITPRID1, S100A14, SPIRE2, ARHGEF4, ITPR2, CRACR2A, RTN1, GALNT7, ANO9, TMIE, TNXB, TNFAIP8, SYN2, XKR4,
KLF5, PTGES, GATA2, MYH11, FA2H, PSCA, SPATS2L, SESTD1, GALNT5, FFAR4, TMPRSS4, HPSE, GLDC, ENGASE, ADRA2A, KCNH6, LTF, PPARG, PRODH, CAPN8, NPNT, DSG3, FZD3, ASB11, NMUR2,
CAPN13, SYP, NOS1, ACSM3, CLIP4, ABCG8, GSN, ASCL1, NCAM2, SLC39A4, SLC37A1, GSTO1, UPK2, RASGEF1A, CAPN5, LYPD8, ERLN, SPOCK3, PRSS27, SERPINB11, ADAM28, TTLL6, QSOX1, F3, CHRNA3,
NR1I3, NAPEPLD, KIF19, UCHL1, TPRN, POR, MUC20, PAQR6, GPRC5A, P2RX1, HMGCS2, HGFAC, DGAT2, PTPRZ1, SYNPO2, MUC4, TSPAN8, ELF3, SMPD3, HEPACAM2, TNFRSF19, DCXR, SULT1C2, FAM107A, HNF4G,
FGFR3, KRT4, VSIG1, HSD17B14, GPC3, MCOLN2, LYNX1, HSD11B2, TMC5, FER1L4, MYL9, TTLL7, VIP, CLCA3P, TMEFF2, GOLM1, CASP1, PRPH, MKRN2OS, CDHR5, STMN2, TNFSF10, GNG3, DBH, ERN2,
MALL, OLFM4, CD14, B3GALT5, PDE8B, ATOH1, CTSE, ENPP2, KCNQ1, SLC7A14
